# CPC006 PC3 24H-bms-536924-11.1

Organism: Homo sapiens
Source: Enrichr library LINCS L1000 Chem Pert
Set type: genes differentially expressed after treatment with a drug or compound
Resource: https://clue.io/

Up-regulated or higher (57):
ABCC8, ADAP1, ADCY2, AGPAT2, AK2, AMDHD2, ANAPC5, APEH, ATP2B1, AURKA, BAHCC1, BHLHE40, BLK, BMAL1, C1QA, C1QB, CA4, CACNB2, CASKIN2, CASP10, CD4, CDH3, CLN5, COMMD4, CRYGB,
CTNNAL1, DENR, DUSP22, EI24, EIF1AX, EYA2, FBXO11, FUBP1, GAS2, GPR161, HNRNPH2, IFT122, IL16, ITGBL1, JPT2, L1CAM, MYO1F, NFIB, NOS3, NVL, P4HA2, PAF1, PNP, RAB5C, RAD50,
RASA1, RETREG2, RSU1, STX1A, TAF1A, TOX4, YME1L1

Down-regulated or lower (8):
- AKT1 (AKT serine/threonine kinase 1)
- ASAP3 (ArfGAP with SH3 domain, ankyrin repeat and PH domain 3)
- SLC5A6 (solute carrier family 5 member 6)
- NOTCH1 (notch receptor 1)
- COA1 (cytochrome c oxidase assembly factor 1)
- CDKN2D (cyclin dependent kinase inhibitor 2D)
- NAXD (NAD(P)HX dehydratase)
- CDK16 (cyclin dependent kinase 16)
